Set: LJP009 A549 24H-MGCD-265-10
Species: Homo sapiens
Database: Enrichr library LINCS L1000 Chem Pert
Set type: genes differentially expressed after treatment with a drug or compound
Resource: https://clue.io/

Up-regulated or higher (20):
- ALDOC (aldolase, fructose-bisphosphate C)
- APOB (apolipoprotein B)
- AREG (amphiregulin)
- CD55 (CD55 molecule (Cromer blood group))
- DHCR7 (7-dehydrocholesterol reductase)
- DNAJC12 (DnaJ heat shock protein family (Hsp40) member C12)
- FDFT1 (farnesyl-diphosphate farnesyltransferase 1)
- FOS (Fos proto-oncogene, AP-1 transcription factor subunit)
- INSIG1 (insulin induced gene 1)
- ITM2A (integral membrane protein 2A)
- LDLR (low density lipoprotein receptor)
- MAPT (microtubule associated protein tau)
- MSMO1 (methylsterol monooxygenase 1)
- PCK2 (phosphoenolpyruvate carboxykinase 2, mitochondrial)
- SCD (stearoyl-CoA desaturase)
- SLC1A1 (solute carrier family 1 member 1)
- SLC2A3 (solute carrier family 2 member 3)
- SLC38A1 (solute carrier family 38 member 1)
- SLC67A1 (solute carrier family 67 member 1)
- TCIM (transcriptional and immune response regulator)

Down-regulated or lower (5):
ADI1 CCL2 CKS2 HTRA1 NETO2
